# chlorendic-acid

Organism: Homo sapiens
Source: Harmonizome dataset LINCS L1000 CMAP Chemical Perturbation Consensus Signatures
Set type: small molecule perturbation
Association: gene-small molecule associations by differential expression of gene following small molecule perturbation
Measurement: gene expression by L1000 assay

Increased expression (1):
- ST6GALNAC2 (ST6 N-acetylgalactosaminide alpha-2,6-sialyltransferase 2)

Decreased expression (2):
ABCC5, NOTCH1
